Organism: Homo sapiens
Source: Enrichr library Table Mining of CRISPR Studies
Set type: hits from tables of published CRISPR screens

Genes (9):
CDKN2A, FSHMD1A, IL6, P21, PHLDA2, SAT2, TAL1, TMPRSS4, TP53

Gene set: Environments diseased context chromatin modified, PMC7038174 (Table2)
Study: PMC7038174
